Gene list: Lapatinib ditosylate_LS 180
Species: Homo sapiens
Database: Harmonizome dataset Tahoe Therapeutics Tahoe 100M Perturbation Atlas
Description: Lapatinib ditosylate perturbation in LS 180 cell line (Tahoe Therapeutics)
Set type: drug perturbation
Association: gene-drug perturbation associations by differential expression of gene following drug perturbation
Measurement: gene expression by RNA-seq

Increased expression (100):
SLC12A2, RPS12, TPT1, RPL26, RPS3, SPTBN1, MUC6, PIGR, AREG, RPS8, RPL13A, NEBL, HSPA8, RPL37A, AFF1, RPL35A, VEGFA, TGFBR3, EEF1G, RPS29, ATXN1, CRIM1, SQSTM1, GAPDH, RPS2,
WHRN, RPL6, RPL36, HIVEP2, PPP1R15A, RPS27A, RPL9, RPL5, PABPC1, MUC13, RPS13, LGR4, PDZD8, TGFBR2, USP6NL, NR4A1, UNC13B, RPL11, CTNNB1, HNRNPA1, GANAB, EEF2, ETS2, NFKBIZ, TXNIP,
GAREM1, CEMIP2, EXPH5, RAMP1, EEF1A1, RPS10, RPL23, MYL6, VASP, EXT1, RPS27, RPL3, ARHGEF12, P4HB, DDIT4, FHIP1A, CEMIP, DUSP16, UBE2H, STC2, LURAP1L, AFDN, RPL28, BBS9, RPLP2,
TMEM59, CRY1, HSPE1, CYSTM1, GDA, NCKAP1, SHROOM3, PCBP2, RPS23, RPL36A, RPS7, RPS15A, B2M, ADGRV1, EIF4B, TNFRSF10B, EPHB2, PRKCSH, PER2, HNRNPH3, RPS11, SIK3, ATF3, RPS17, CASZ1

Decreased expression (100):
PTMA, NPSR1, HSP90B1, TMSB10, ATP1B1, HSPA5, CD55, ANXA2, KRT18, ALCAM, FLNB, ITGA6, AHNAK, S100A6, GREB1L, GRIN2B, TPM4, ANTXR2, HSPD1, YWHAZ, VCL, BCAT1, RPLP1, NALF1, SLC35F3,
ASPH, PKM, PSD3, GPRC5A, RNF217, GMDS, HSP90AA1, CALB1, LAMA4, SERPINB1, FERMT1, SLCO1B3, ONECUT3, PITPNC1, H1-0, ACTG1, RAB10, EHBP1, SOX4, GCC2, RPS6, ITGB1, DCBLD2, MAML2, BZW1,
APBB2, DIAPH2, NRN1, PATJ, KRT8, DLG1, MUC17, ABLIM1, PPARG, FUT8, CTNNA1, MUC5AC, PDIA3, RPS24, MLEC, HDLBP, DENND1A, CCND1, EZR, ARHGAP5, RPLP0, KIF5B, AGAP1, ITGA2, F3,
BIRC6, PERP, ARHGAP6, RAP1B, ITPRID2, IER3, KLK10, BAZ2B, SBF2, PRKDC, PGK1, DSG2, CDC42BPA, HDAC2, NPM1, MYOF, FBXW7, CALM1, S100A10, GBE1, SLC7A11, PDLIM5, ESYT2, BTG1, LPP
